pseudopelletierine-1774
Homo sapiens, Harmonizome dataset CMAP Signatures of Differentially Expressed Genes for Small Molecules

Set type: small molecule perturbation
Association: gene-small molecule associations by differential expression of gene following small molecule perturbation
Measurement: gene expression by microarray

Increased expression (100):
- ACRV1 (acrosomal vesicle protein 1)
- OGG1 (8-oxoguanine DNA glycosylase)
- PTCRA (pre T cell antigen receptor alpha)
- ITGB7 (integrin subunit beta 7)
- PIDD1 (p53-induced death domain protein 1)
- CACNG4 (calcium voltage-gated channel auxiliary subunit gamma 4)
- TP53I11 (tumor protein p53 inducible protein 11)
- ASPH (aspartate beta-hydroxylase)
- CLPTM1 (CLPTM1 regulator of GABA type A receptor forward trafficking)
- HOOK2 (hook microtubule tethering protein 2)
- ALOXE3 (arachidonate epidermal lipoxygenase 3)
- PRB1 (proline rich protein BstNI subfamily 1)
- YJU2 (YJU2 splicing factor homolog)
- DNAJC4 (DnaJ heat shock protein family (Hsp40) member C4)
- FANCA (FA complementation group A)
- CTSZ (cathepsin Z)
- PAFAH1B3 (platelet activating factor acetylhydrolase 1b catalytic subunit 3)
- SF3A2 (splicing factor 3a subunit 2)
- GATAD2A (GATA zinc finger domain containing 2A)
- FLOT1 (flotillin 1)
- CLCN7 (Cl-/H+ antiporter 7)
- ABCB6 (ATP binding cassette subfamily B member 6 (LAN blood group))
- CDK13 (cyclin dependent kinase 13)
- TNFAIP2 (TNF alpha induced protein 2)
- FSCN3 (fascin actin-bundling protein 3)
- BAX (BCL2 associated X, apoptosis regulator)
- SLF2 (SMC5/6 complex localization factor 2)
- PISD (phosphatidylserine decarboxylase)
- S100A12 (S100 calcium binding protein A12)
- LUZP1 (leucine zipper protein 1)
- ADAM8 (ADAM metallopeptidase domain 8)
- PLEC (plectin)
- SLC6A8 (solute carrier family 6 member 8)
- RUNX1T1 (RUNX1 partner transcriptional co-repressor 1)
- MTERF4 (mitochondrial transcription termination factor 4)
- SLC9A1 (solute carrier family 9 member A1)
- ALG13 (ALG13 UDP-N-acetylglucosaminyltransferase subunit)
- IDS (iduronate 2-sulfatase)
- NPPA (natriuretic peptide A)
- UBE2NL (ubiquitin conjugating enzyme E2 N like (gene/pseudogene))
- PPARD (peroxisome proliferator activated receptor delta)
- GPSM3 (G protein signaling modulator 3)
- NTNG1 (netrin G1)
- ADGRE1 (adhesion G protein-coupled receptor E1)
- DUSP8 (dual specificity phosphatase 8)
- ZNF395 (zinc finger protein 395)
- CEL (carboxyl ester lipase)
- FGL2 (fibrinogen like 2)
- HIPK2 (homeodomain interacting protein kinase 2)
- ELMO2 (engulfment and cell motility 2)
- PSG3 (pregnancy specific beta-1-glycoprotein 3)
- HP (haptoglobin)
- ST7 (suppression of tumorigenicity 7)
- TRAF1 (TNF receptor associated factor 1)
- EGR1 (early growth response 1)
- ATXN7 (ataxin 7)
- ECM1 (extracellular matrix protein 1)
- KCNJ5 (potassium inwardly rectifying channel subfamily J member 5)
- RUNX1 (RUNX family transcription factor 1)
- PDCL (phosducin like)
- KPNA6 (karyopherin subunit alpha 6)
- MB (myoglobin)
- ZBTB22 (zinc finger and BTB domain containing 22)
- DDX41 (DEAD-box helicase 41)
- CSNK1D (casein kinase 1 delta)
- GIMAP5 (GTPase, IMAP family member 5)
- ZMIZ2 (zinc finger MIZ-type containing 2)
- MYRF (myelin regulatory factor)
- NKX3-1 (NK3 homeobox 1)
- RPS21 (ribosomal protein S21)
- PIK3C2B (phosphatidylinositol-4-phosphate 3-kinase catalytic subunit type 2 beta)
- GIT1 (GIT ArfGAP 1)
- DYRK4 (dual specificity tyrosine phosphorylation regulated kinase 4)
- LAT2 (linker for activation of T cells family member 2)
- CTRL (chymotrypsin like)
- SMPD1 (sphingomyelin phosphodiesterase 1)
- EIF2B4 (eukaryotic translation initiation factor 2B subunit delta)
- RHOBTB3 (Rho related BTB domain containing 3)
- TNFRSF13B (TNF receptor superfamily member 13B)
- PTPRO (protein tyrosine phosphatase receptor type O)
- CPNE1 (copine 1)
- ZNF419 (zinc finger protein 419)
- NSD3 (nuclear receptor binding SET domain protein 3)
- ITGB5 (integrin subunit beta 5)
- POLR2J4 (RNA polymerase II subunit J4 (pseudogene))
- CR1 (complement C3b/C4b receptor 1 (Knops blood group))
- TBL1X (transducin beta like 1 X-linked)
- PPP1R16B (protein phosphatase 1 regulatory subunit 16B)
- GGA2 (golgi associated, gamma adaptin ear containing, ARF binding protein 2)
- AGPAT1 (1-acylglycerol-3-phosphate O-acyltransferase 1)
- EPS15L1 (epidermal growth factor receptor pathway substrate 15 like 1)
- SLC35A2 (solute carrier family 35 member A2)
- MAGED2 (MAGE family member D2)
- ZBTB20 (zinc finger and BTB domain containing 20)
- CXCR3 (C-X-C motif chemokine receptor 3)
- RGS12 (regulator of G protein signaling 12)
- MED9 (mediator complex subunit 9)
- TBC1D29P (TBC1 domain family member 29, pseudogene)
- CATSPERZ (catsper channel auxiliary subunit zeta)
- NOP16 (NOP16 nucleolar protein)

Decreased expression (98):
- ABCF3 (ATP binding cassette subfamily F member 3)
- ABHD3 (abhydrolase domain containing 3, phospholipase)
- ACTR8 (actin related protein 8)
- ANKFY1 (ankyrin repeat and FYVE domain containing 1)
- ANXA2P2 (annexin A2 pseudogene 2)
- ARL4A (ARF like GTPase 4A)
- ARMC1 (armadillo repeat containing 1)
- ASCC3 (activating signal cointegrator 1 complex subunit 3)
- ATAD2B (ATPase family AAA domain containing 2B)
- ATXN2 (ataxin 2)
- BTNL3 (butyrophilin like 3)
- CASZ1 (castor zinc finger 1)
- CD33 (CD33 molecule)
- CDK9 (cyclin dependent kinase 9)
- CHRNB2 (cholinergic receptor nicotinic beta 2 subunit)
- CLASP1 (cytoplasmic linker associated protein 1)
- DCUN1D2 (defective in cullin neddylation 1 domain containing 2)
- DGLUCY (D-glutamate cyclase)
- DLGAP5 (DLG associated protein 5)
- DNAJA4 (DnaJ heat shock protein family (Hsp40) member A4)
- DNAJB14 (DnaJ heat shock protein family (Hsp40) member B14)
- DNAJC7 (DnaJ heat shock protein family (Hsp40) member C7)
- DRD5 (dopamine receptor D5)
- EDEM2 (ER degradation enhancing alpha-mannosidase like protein 2)
- EIF2S3 (eukaryotic translation initiation factor 2 subunit gamma)
- EMC9 (ER membrane protein complex subunit 9)
- GEMIN6 (gem nuclear organelle associated protein 6)
- GTF2I (general transcription factor IIi)
- H2BC12L (H2B clustered histone 12 like)
- HIKESHI (heat shock protein nuclear import factor hikeshi)
- HSPBP1 (HSPA (Hsp70) binding protein 1)
- KDM7A (lysine demethylase 7A)
- KIF18A (kinesin family member 18A)
- KIFC1 (kinesin family member C1)
- KPNA4 (karyopherin subunit alpha 4)
- LAS1L (LAS1 like ribosome biogenesis factor)
- LHFPL2 (LHFPL tetraspan subfamily member 2)
- LOC202181
- MAD1L1 (mitotic arrest deficient 1 like 1)
- MAGOHB (mago homolog B, exon junction complex subunit)
- MCM10 (minichromosome maintenance 10 replication initiation factor)
- MCRS1 (microspherule protein 1)
- MCTP1 (multiple C2 and transmembrane domain containing 1)
- MED17 (mediator complex subunit 17)
- MMP9 (matrix metallopeptidase 9)
- MON1B (MON1 vesicular trafficking associated B)
- MPDU1 (mannose-P-dolichol utilization defect 1)
- MRPL24 (mitochondrial ribosomal protein L24)
- MXRA8 (matrix remodeling associated 8)
- MYL12B (myosin light chain 12B)
- NDUFA1 (NADH:ubiquinone oxidoreductase subunit A1)
- NEAT1 (nuclear paraspeckle assembly transcript 1)
- NMD3 (NMD3 ribosome export adaptor)
- NUCB2 (nucleobindin 2)
- PARPBP (PARP1 binding protein)
- PCNX4 (pecanex 4)
- PDK1 (pyruvate dehydrogenase kinase 1)
- PHB1 (prohibitin 1)
- PHLDA2 (pleckstrin homology like domain family A member 2)
- PIM2 (Pim-2 proto-oncogene, serine/threonine kinase)
- PIN1 (peptidylprolyl cis/trans isomerase, NIMA-interacting 1)
- PNRC1 (proline rich nuclear receptor coactivator 1)
- POLR1HASP (POLR1H antisense, pseudogene)
- PPM1G (protein phosphatase, Mg2+/Mn2+ dependent 1G)
- PRDM13 (PR/SET domain 13)
- PRELID3B (PRELI domain containing 3B)
- PRRC1 (proline rich coiled-coil 1)
- PSAT1 (phosphoserine aminotransferase 1)
- PTBP2 (polypyrimidine tract binding protein 2)
- RABEPK (Rab9 effector protein with kelch motifs)
- RPE (ribulose-5-phosphate-3-epimerase)
- RPL39L (ribosomal protein L39 like)
- SCML2 (Scm polycomb group protein like 2)
- SCYL2 (SCY1 like pseudokinase 2)
- SDHAF3 (succinate dehydrogenase complex assembly factor 3)
- SERPINB10 (serpin family B member 10)
- SH2D2A (SH2 domain containing 2A)
- SHTN1 (shootin 1)
- SLC25A40 (solute carrier family 25 member 40)
- SNRNP25 (small nuclear ribonucleoprotein U11/U12 subunit 25)
- SNX17 (sorting nexin 17)
- STIP1 (stress induced phosphoprotein 1)
- STK25 (serine/threonine kinase 25)
- TBL1XR1 (TBL1X/Y related 1)
- TCTN2 (tectonic family member 2)
- TMA16 (translation machinery associated 16 homolog)
- TMEM267 (transmembrane protein 267)
- TOMM22 (translocase of outer mitochondrial membrane 22)
- TRAF6 (TNF receptor associated factor 6)
- TSEN2 (tRNA splicing endonuclease subunit 2)
- UBA5 (ubiquitin like modifier activating enzyme 5)
- WASF1 (WASP family member 1)
- WASHC5 (WASH complex subunit 5)
- WDR19 (WD repeat domain 19)
- WDR41 (WD repeat domain 41)
- YEATS4 (YEATS domain containing 4)
- YRDC (yrdC N6-threonylcarbamoyltransferase domain containing)
- ZNF586 (zinc finger protein 586)
